# MBD3L4

Organism: Homo sapiens
Source: CM4AI KOLF21J CRISPRi Gene Perturbation Atlas, Harmonizome

Up-regulated genes (280):
PCDH8, CLCNKB, SPMAP1, SLC3A1, AMIGO3, CLEC4C, NAPSA, GGNBP2, FPR3, ZNF281, CCDC195, H2AC1, LRRC46, C6orf58, PLEKHN1, ELAVL4, MALL, CIT, S100A1, NRSN1, TOMT, OR8G5, CYP4A22, ZACN, IL5,
RSPH10B, CCR3, ARHGDIG, PPP1R42, ZNF714, TMC3, LY6K, NTN4, NFILZ, IL4I1, INHBC, NPIPA9, ANKRD34A, DEFB134, SPI1, NLRP9, NANOS3, LPO, TECTB, SERPIND1, STMN4, CCDC183, WIPI2, AQP7, LKAAEAR1,
LYPD1, SERPINA10, PLB1, CRTAM, OCSTAMP, NXPH3, EMC2, KDM7A, KREMEN2, PCDHB12, FOSB, TPPP, SEMA4F, CDHR4, MAFF, NIN, ESRRG, YIPF7, ZNF785, ACER1, TTLL2, OR4M2, LAPTM5, C12orf42, GMNC,
HRH2, C8orf48, ARL1, CHRNA2, SHISA3, OR5P3, CD6, TACSTD2, ERICH6, MGAT4D, KCNIP1, EFHB, RAC3, FAM186B, KLHL34, IFNK, GAD2, ZNF597, CPHXL2, QRFP, GJA9, RHCG, PRDM6, RCN2, RBMXL3,
GCOM1, PCDHGB2, PDZD9, CD177, KIF27, PTH, SLC45A2, TMEM132B, HSD3B7, MAEL, FIMP1, RERGL, HTR4, INTS10, AMH, PIWIL3, RYBP, CCDC178, LCP2, EZHIP, XCL1, NECTIN4, TMEM217, PRDM13, LDHC,
HOATZ, PLAAT4, DCAF4L1, CALHM2, RAD21L1, ADAMTSL2, IZUMO3, ACSL4, CETP, CD19, IAPP, ARHGEF25, ETF1, TRPC1, MIP, INSL6, SPINK2, MST1R, HAUS7, MAMDC4, NRDE2, PMCH, C10orf105, TAS2R43, SIRPB1,
KCNJ9, ALPG, NPSR1, ANKRD63, CPED1, SIGLEC11, ARRB1, IL37, VIT, FETUB, XKRX, GLRB, ECE2, ACTA1, THPO, GIP, OR6F1, PRRX1, CABP4, MUC22, HMX3, NR1H2, SLC30A4, LMO2, PRR33,
C2CD4D, ZNF132, MINAR1, CXCR6, MIS18A, LEF1, FGF10, KLHL1, FHL3, MUSK, HPD, PASD1, FYCO1, SLC9C2, MRPL53, PERP, INTS15, GSDMB, GH1, COLEC12, KLHL41, LOC124904411, OIT3, OR52A1, AKR1C2,
KCNJ4, DENND6A, EMCN, PABPC1L2A, CLEC4D, SMIM43, FKBP1C, NME5, PCDHGB1, BTNL2, PMEPA1, NLRP6, FGF21, RAET1E, HSD17B1, SBSN, SH2D6, KISS1, ARGFX, SLC9A3, LOC124906010, ADAD2, CCDC154, HADHB, SNTB1,
GAS2L3, LOC124902436, NHLRC4, ROPN1, MAFA, SLC5A1, GOLGA7B, FAM171B, SFTA2, CPLX1, PFDN6, CYP20A1, NCF1, MISP3, TDRD3, KLF4, NT5DC4, GALNT15, SULT6B1, TBX3, CMPK2, ITGB1BP2, DPPA3, PLEKHF2, LGR6,
LY6H, S100B, DNASE1L2, LILRB3, GARIN1A, KIF9, SETSIP, GPR21, OR14A16, ACTL8, DCAF7, DAPK1, CDKL4, EDAR, TUBA4B, NPIPA8, FATE1, RANBP3, CHMP4B, AKR7A3, PRELID3B, CTC1, LRTM3, AFM, SLC5A8,
CTSF, PCDHB13, NUP210L, SCN2B, ASTL
